Organism: Homo sapiens
Source: Harmonizome dataset LINCS L1000 CMAP Chemical Perturbation Consensus Signatures
Set type: small molecule perturbation
Association: gene-small molecule associations by differential expression of gene following small molecule perturbation
Measurement: gene expression by L1000 assay

Increased expression (1):
- MAP7 (microtubule associated protein 7)

Gene list: bafilomycin
